Gene list: Lat2 KO mouse GSE40731 sample 1705
Species: Mus musculus
Database: Enrichr library Gene Perturbations from GEO
Study: GSE40731
Set type: genes differentially expressed after knockdown, knockout, mutation or overexpression of the named gene
Resource: http://www.ncbi.nlm.nih.gov/geo/

Up-regulated or higher (248):
Tnfsf8, Ivl, Oip5os1, Gnai1, Bace2, Hsdl1, Epha3, Gdpd3, Hipk3, AI593442, AI481207, Akna, Poli, Fbxo25, Mcpt4, Plpp3, Crisp3, Timp3, Myh10, Qsox2, Cyp4a12a, Cth, Gp5, Gstt1, Cfp,
SIGLEC5, Slpi, Mcf2l, Cebpa, Tmem176b, BC023969, Chsy1, 4933415E08Rik, Rgs16, Rora, Trim45, Cobll1, Slc7a6, Rpp25, Slc16a13, Xcl1, Slc27a4, Irf2, Bcat2, 5830408C22Rik, Micall2, Fbxl21, Eda2r, Zfp809, Tmc6,
Osbpl5, Lrmda, Tnfsf4, Xlr4b, Mfap3l, Gm9895, Tmem51, Cd276, Pde1b, Tcp11l2, Pirb, Cela1, Ttc28, H2-Oa, Tmeff2, Gbp2b, Osbpl2, Rprm, Xlr, Cbfa2t3, Hic1, Itgax, Kdm4b, Gnb5, Spry1,
Nabp1, Itgae, Ift70a1, Gm8947, Scn1b, Adss1, Aldh6a1, Snai3, Zfp760, Ifi27l2a, Fmn1, Cited1, Cpeb1, Mfhas1, AI480526, Albfm1, Palld, Pigz, Zfp105, Gimap8, Enkur, Stat2, Erv3, N4bp2l1, 9130008F23Rik,
Dsel, Ctdspl, Pls3, Cd52, Triobp, Fgl2, Prss23, Fam110c, Slc22a23, Klhl24, Ramp3, Galnt18, Ly6c1, H2-Ab1, Tacc2, Tiam2, Atp10d, Adamtsl3, Gm9958, Traf3ip3, 2010315B03Rik, Mgarp, Tdrd7, Crisp1, Gba2,
5330438D12Rik, A930024E05Rik, Depdc7, Nalf1, Atp6v0d2, 5930412I24Rik, Ahrr, Zkscan5, Ubiad1, Map3k6, Il15, Lrrc1, Vldlr, Fv1, Egr2, Snora26, Npl, 1700038P13Rik, St3gal4, Zfp560, Lars2, LOC73899, Cd33, Tmem71, Large1,
Rgs11, Timp1, Tmem176a, Ctxnd1, Spint1, Fut8, Bcl2a1a, Mylip, Fads3, Trmo, Tshz3, Zfp563, 1700028N14Rik, Col27a1, Dip2c, Selenoo, Gpr160, H2-Ob, Zfp953, 1700097N02Rik, Cd59a, St3gal2, AU044157, St8sia4, Rbm3,
Fah, Tgm2, S100a5, Ppp1r21, Gfi1b, Gbp2, Cadm1, Atxn7l1, Il4ra, Naglu, LOC102635290, Xkr6, Me1, Tpra1, Mir17hg, Pira1, Ccn3, Cdh2, Gfi1, Appl2, 9330151L19Rik, Pepf, Tmem178, Rgs14, Wwtr1,
Ssbp3, Zmym5, Gm11696, Aldoc, Greb1, 4833438C02Rik, Bglap, Faah, Slc26a11, Cd27, Ulk1, Cdkn2a, Lyl1, Ddx25, Jazf1, Pmaip1, Spns2, Xpc, Zfp866, Wnt9a, Tsc22d1, Ndrg4, Gzme, Golga1, Fxyd6,
Glrp1, A630026N12Rik, Gzmd, Foxc1, Rnf34, Shld1, Ngef, Tanc2, F13a1, Ypel4, Rtn4rl1, Parp10, Hgfac, Rab19, Stat5a, Svip, Pira11, AK129341, Ca9, Il1r2, Pfn2, Map3k14, Shtn1

Down-regulated or lower (352):
1700006J14Rik, 1700042O10Rik, 1700064E03Rik, 2610318N02Rik, 2810408I11Rik, 2900003A17Rik, 4930515G01Rik, 4930519L02Rik, 4930579G24Rik, 5330406M23Rik, 6330407A03Rik, 9630010G10Rik, 9930031P18Rik, A130001G05Rik, Abcg1, Acod1, Adat2, Ahcy, AI195381, Akr1c18, Ankrd66, Anxa2, Aqp3, Arhgap5, Arl5b,
Armcx2, Arrdc3, Asb17, Asf1b, Atf3, Atp8b1, AU015263, Aurka, Aurkb, Aven, B930025B16Rik, Bank1, BC022960, Bend4, Bex3, Birc5, Blnk, Blvrb, Btg3, Bub1, Bub1b, C430003N24Rik, Calcb, Cbr1, Cbr3,
Ccdc34, Ccl17, Ccl4, Ccna2, Ccnb1, Ccnb2, Ccnyl1, Ccr2, Ccr5, Cd14, Cd69, Cd81, Cdc20, Cdc25b, Cdc45, Cdc6, Cdca3, Cdca5, Cdca7l, Cdca8, Cdk1, Cdkn3, Cenpe, Cenph, Cenpi,
Cenpm, Cenpn, Cenpp, Cenpu, Cenpv, Cenpw, Cep128, Cep55, Chac1, Chaf1b, Chchd6, Chlsn, Chtf18, Ckap2, Ckap2l, Cks1b, Clec10a, Clec4d, Clec4e, Clec7a, Coq7, Coro2a, Cox7a1, Coxfa4, Cpne2,
Cryba4, Csf2, Csrp3, Ctse, Ctsl, Ctss, Cxcl2, D5Ertd255e, Dck, Dcn, Dctpp1, Ddc, Ddias, Ddit4, Depdc1a, Dhfr, Diaph3, Dlgap5, Dnajc9, Dph6, Dusp1, Dusp2, Ednra, Egr1, Ell2,
Eme1, Epsti1, Ercc6l, Erdr1x, Ets1, Fabp5, Faf1, Fanca, Fanci, Fen1, Fignl1, Fkbp3, Flna, Focad, Fos, Fosl1, Fosl2, Fxn, Fyco1, Gan, Gchfr, Gem, Gemin6, Gins1, Gm10609,
Gm19313, Gm9706, Gnaz, Gp9, Gpnmb, Gpsm2, Grap2, H3c14, H3c7, Haus1, Haus4, Haus5, Haus7, Hebp1, Hes1, Hmgb2, Hmgb3, Hmgn1, Hmgn5, Hmmr, Hmox1, Hoxb2, Hsd11b1, Hspa1b, Ifi30,
Igsf8, Il12rb1, Il13, Il5, Il6, Immp2l, Impact, Isoc1, Kctd12, Kif20a, Kif22, Kif4, Kntc1, Lgalsl, LHFP, Lig1, LOC553089, Lpl, Lratd1, Lrr1, Lrrc8d, Lrwd1, Lss, Ltb, Lyz2,
Mad2l1, Maff, Malt1, Map3k8, Mcm2, Mcm3, Mcm4, Mcm5, Mcm7, Mcm8, Melk, Mex3b, Mki67, Mlf1, Mlkl, Mmp12, Mmp13, Mns1, Mpeg1, Mst1r, Mthfd1, Myo1d, Ncapd2, Ncapg, Ncapg2,
Ncaph, Ndc1, Neo1, Nfil3, Nos3, Nr4a1, Nt5dc2, Nudt1, Nudt2, Nup210, Nusap1, Pabir2, Panx1, Pbk, Pcbd1, Pcgf5, Pclaf, Pf4, Pfkm, Pik3ap1, Pik3cb, Pilra, Plcb4, Plk2, Plk3,
Plk4, Plxnb3, Poc1a, Pola1, Pold1, Pold2, Pole, Ppa2, Prc1, Prim1, Prim2, Prkg1, Prl2c2, Prmt1, Psmc3ip, Ptgs2, Pxmp2, Pmp22, Tns1, Rab13, Rabgef1, Racgap1, Rad51ap1, Rbl1, Rbm45, Rcan1,
Rel, Rfc4, Rfc5, Rgs13, Ripk2, Rnaseh2b, Rnf227, Rpa1, Rrad, Rrm1, Rrm2, Rsbn1, Sapcd1, Cd36, Scpep1, Selenoh, Sla, Serpinb2, Serpine1, Sgce, Sgo1, Sgpl1, Shcbp1, Shf, Shmt1,
Slc14a1, Slc15a3, Gda, Slc2a1, Slco2b1, Smc2, Smoc2, Smyd2, Spag5, Spc24, Spc25, Spdl1, Spidr, Stard10, Stil, Stmn1, Ston2, Styk1, Suclg2, Tacc3, Tcf19, Tdp1, Tedc2, Tesc, Tespa1,
Tet2, Timeless, Tk1, Tmcc3, Tmem263, Tmem40, Tmem87a, Tmem98, Tnf, Tpbgl, Tpsab1, Tpsg1, Tpx2, Trip13, Tuba1b, Ube2c, Uchl3, Uhrf1, Usp14, Usp17la, Vars1, Vgf, Wdr62, Rad51, Zbtb32,
Zwilch
